# Rimonabant (Hydrochloride)_LOX-IMVI

Organism: Homo sapiens
Source: Harmonizome dataset Tahoe Therapeutics Tahoe 100M Perturbation Atlas
Set type: drug perturbation
Association: gene-drug perturbation associations by differential expression of gene following drug perturbation
Measurement: gene expression by RNA-seq

Rimonabant (Hydrochloride) perturbation in LOX-IMVI cell line (Tahoe Therapeutics)

Increased expression (100):
KDM3A, EPB41L2, NUP58, HSP90AB1, YBX3, UBR5, NAMPT, ZNF292, RAD21, NPM1, SPAG9, RBM39, ADAM9, KLF7, UGCG, AHNAK, NCKAP1, PPP3CA, MCTP1, OGA, P4HA1, ATP13A3, MARCHF6, WDR45B, RTN4,
WDR43, APP, PNISR, TXNRD1, RLF, ELL2, ITGB1, PSMD14, QKI, CD109, HELZ, WAC, TSC22D2, PPP2R2A, EIF3A, BTAF1, PUM1, ZMYM2, PICALM, NEK7, RNF145, VCL, STRN3, PSME4, ACTR3,
DHX15, ZFC3H1, HNRNPA1, TAF1D, HNRNPU, DYRK1A, ZFAND3, SMAD3, ECT2, MED13L, RAB8B, ABI1, YWHAZ, CHD1, CDC73, MYH9, SREK1, LUC7L3, USP3, PAWR, MAP3K2, PHIP, EGLN1, SEPTIN7, EIF4A1,
ERO1A, PUM2, TRA2A, PPP2R5E, SPRED1, RB1CC1, ARGLU1, CUL3, ETS1, SYNCRIP, TOP2A, FUBP1, TFG, WSB1, BRWD3, DST, NUP153, KMT2E, CSDE1, RAB1A, MYO6, CASC3, GLS2, YTHDC1, MTF2

Decreased expression (100):
- VIM (vimentin)
- EFNA5 (ephrin A5)
- SLC8A1 (solute carrier family 8 member A1)
- ADAMTS6 (ADAM metallopeptidase with thrombospondin type 1 motif 6)
- TMSB10 (thymosin beta 10)
- PHACTR1 (phosphatase and actin regulator 1)
- PRKG1 (protein kinase cGMP-dependent 1)
- SAMD3 (sterile alpha motif domain containing 3)
- RPS6 (ribosomal protein S6)
- LSAMP (limbic system associated membrane protein)
- EXT1 (exostosin glycosyltransferase 1)
- DTNA (dystrobrevin alpha)
- CDH13 (cadherin 13)
- AKAP12 (A-kinase anchoring protein 12)
- EGR1 (early growth response 1)
- KIAA1217 (KIAA1217)
- PTPRG (protein tyrosine phosphatase receptor type G)
- RPL35A (ribosomal protein L35a)
- NALF1 (NALCN channel auxiliary factor 1)
- NAV1 (neuron navigator 1)
- SDCCAG8 (SHH signaling and ciliogenesis regulator SDCCAG8)
- ASPH (aspartate beta-hydroxylase)
- HMGA2 (high mobility group AT-hook 2)
- KIAA1549L (KIAA1549 like)
- KCNMA1 (potassium calcium-activated channel subfamily M alpha 1)
- ANK3 (ankyrin 3)
- RBMS3 (RNA binding motif single stranded interacting protein 3)
- SIPA1L3 (signal induced proliferation associated 1 like 3)
- PBX3 (PBX homeobox 3)
- RPL31 (ribosomal protein L31)
- NDRG1 (N-myc downstream regulated 1)
- GAPDH (glyceraldehyde-3-phosphate dehydrogenase)
- NTM (neurotrimin)
- SRGAP1 (SLIT-ROBO Rho GTPase activating protein 1)
- GPC6 (glypican 6)
- MAPKAP1 (MAPK associated protein 1)
- RPLP1 (ribosomal protein lateral stalk subunit P1)
- PTPRD (protein tyrosine phosphatase receptor type D)
- PLEKHA5 (pleckstrin homology domain containing A5)
- HSP90B1 (heat shock protein 90 beta family member 1)
- TPT1 (tumor protein, translationally-controlled 1)
- ZNF804A (zinc finger protein 804A)
- AGAP1 (ArfGAP with GTPase domain, ankyrin repeat and PH domain 1)
- INTS6 (integrator complex subunit 6)
- HDAC9 (histone deacetylase 9)
- MYO10 (myosin X)
- RPL37A (ribosomal protein L37a)
- IMMP2L (inner mitochondrial membrane peptidase subunit 2)
- CDK6 (cyclin dependent kinase 6)
- RPS25 (ribosomal protein S25)
- HMGA1 (high mobility group AT-hook 1)
- PITPNC1 (phosphatidylinositol transfer protein cytoplasmic 1)
- P4HB (prolyl 4-hydroxylase subunit beta)
- ADAM32 (ADAM metallopeptidase domain 32)
- DOCK4 (dedicator of cytokinesis 4)
- ZCCHC7 (zinc finger CCHC-type containing 7)
- RPS19 (ribosomal protein S19)
- RPS13 (ribosomal protein S13)
- RPL23 (ribosomal protein L23)
- RPS8 (ribosomal protein S8)
- KCNQ5 (potassium voltage-gated channel subfamily Q member 5)
- SUPT3H (SPT3 homolog, SAGA and STAGA complex component)
- C2CD2 (C2 calcium dependent domain containing 2)
- RAD51B (RAD51 paralog B)
- EGFR (epidermal growth factor receptor)
- PRKCE (protein kinase C epsilon)
- DGKI (diacylglycerol kinase iota)
- MACF1 (microtubule actin crosslinking factor 1)
- PTPRK (protein tyrosine phosphatase receptor type K)
- CUX1 (cut like homeobox 1)
- RPLP0 (ribosomal protein lateral stalk subunit P0)
- NABP1 (nucleic acid binding protein 1)
- RPS29 (ribosomal protein S29)
- RPS20 (ribosomal protein S20)
- PTCHD4 (patched domain containing 4)
- BPTF (bromodomain PHD finger transcription factor)
- RPS23 (ribosomal protein S23)
- CALM1 (calmodulin 1)
- RPL9 (ribosomal protein L9)
- RAB7A (RAB7A, member RAS oncogene family)
- ZSWIM6 (zinc finger SWIM-type containing 6)
- POTEF (POTE ankyrin domain family member F)
- KDM4C (lysine demethylase 4C)
- AEBP2 (AE binding protein 2)
- HERC4 (HECT and RLD domain containing E3 ubiquitin protein ligase 4)
- BRIP1 (BRCA1 interacting DNA helicase 1)
- PHLDA1 (pleckstrin homology like domain family A member 1)
- CDK14 (cyclin dependent kinase 14)
- AGO2 (argonaute RISC catalytic component 2)
- MTHFD1L (methylenetetrahydrofolate dehydrogenase (NADP+ dependent) 1 like)
- FOXP1 (forkhead box P1)
- DIAPH2 (diaphanous related formin 2)
- PTK2 (protein tyrosine kinase 2)
- ITPR2 (inositol 1,4,5-trisphosphate receptor type 2)
- APBB2 (amyloid beta precursor protein binding family B member 2)
- PACS1 (phosphofurin acidic cluster sorting protein 1)
- DSCAM (DS cell adhesion molecule)
- USP34 (ubiquitin specific peptidase 34)
- ANTXR2 (ANTXR cell adhesion molecule 2)
- ZBTB20 (zinc finger and BTB domain containing 20)
